4-hydroxyphenazone-1997
Homo sapiens, Harmonizome dataset CMAP Signatures of Differentially Expressed Genes for Small Molecules

Set type: small molecule perturbation
Association: gene-small molecule associations by differential expression of gene following small molecule perturbation
Measurement: gene expression by microarray

Increased expression (99):
- PARP16 (poly(ADP-ribose) polymerase family member 16)
- FAM89B (family with sequence similarity 89 member B)
- MGAM (maltase-glucoamylase)
- DOP1B (DOP1 leucine zipper like protein B)
- WASL (WASP like actin nucleation promoting factor)
- TERF1 (telomeric repeat binding factor 1)
- LDLR (low density lipoprotein receptor)
- GNAS (GNAS complex locus)
- JAG1 (jagged canonical Notch ligand 1)
- SUCLG2 (succinate-CoA ligase GDP-forming subunit beta)
- VARS1 (valyl-tRNA synthetase 1)
- MTMR2 (myotubularin related protein 2)
- PVR (PVR cell adhesion molecule)
- DYRK2 (dual specificity tyrosine phosphorylation regulated kinase 2)
- SAPCD1 (suppressor APC domain containing 1)
- STAP2 (signal transducing adaptor family member 2)
- FMOD (fibromodulin)
- IDS (iduronate 2-sulfatase)
- MINDY3 (MINDY lysine 48 deubiquitinase 3)
- PLCL2 (phospholipase C like 2)
- SETD2 (SET domain containing 2, histone lysine methyltransferase)
- STX12 (syntaxin 12)
- LPIN2 (lipin 2)
- CTH (cystathionine gamma-lyase)
- DNAJB4 (DnaJ heat shock protein family (Hsp40) member B4)
- RGS1 (regulator of G protein signaling 1)
- JRKL (JRK like)
- TCF4 (transcription factor 4)
- RHBDD3 (rhomboid domain containing 3)
- ASAP1 (ArfGAP with SH3 domain, ankyrin repeat and PH domain 1)
- TRD (T cell receptor delta locus)
- PLPP1 (phospholipid phosphatase 1)
- HBEGF (heparin binding EGF like growth factor)
- GSAP (gamma-secretase activating protein)
- LRP12 (LDL receptor related protein 12)
- HMOX2 (heme oxygenase 2)
- NUFIP1 (nuclear FMR1 interacting protein 1)
- SUSD6 (sushi domain containing 6)
- MRPS18A (mitochondrial ribosomal protein S18A)
- THEM6 (thioesterase superfamily member 6)
- ZNF154 (zinc finger protein 154)
- IL1R2 (interleukin 1 receptor type 2)
- EHMT2 (euchromatic histone lysine methyltransferase 2)
- SHFL (shiftless antiviral inhibitor of ribosomal frameshifting)
- TINF2 (TERF1 interacting nuclear factor 2)
- GATA2 (GATA binding protein 2)
- RAP1GAP (RAP1 GTPase activating protein)
- TTLL4 (tubulin tyrosine ligase like 4)
- AGGF1 (angiogenic factor with G-patch and FHA domains 1)
- NDRG2 (NDRG family member 2)
- RFX7 (regulatory factor X7)
- DNAH3 (dynein axonemal heavy chain 3)
- PRPH (peripherin)
- PDS5A (PDS5 cohesin associated factor A)
- MLX (MAX dimerization protein MLX)
- ATM (ATM serine/threonine kinase)
- KANK2 (KN motif and ankyrin repeat domains 2)
- ARVCF (ARVCF delta catenin family member)
- NREP (neuronal regeneration related protein)
- BCL11A (BCL11 transcription factor A)
- MUM1
- ABHD3 (abhydrolase domain containing 3, phospholipase)
- LINC00339 (long independently transcribed non-coding RNA 339)
- MTF2 (metal response element binding transcription factor 2)
- KBTBD4 (kelch repeat and BTB domain containing 4)
- AP1G2 (adaptor related protein complex 1 subunit gamma 2)
- AGA (aspartylglucosaminidase)
- ERG28 (ergosterol biosynthesis 28 homolog)
- EIF1 (eukaryotic translation initiation factor 1)
- ABCA2 (ATP binding cassette subfamily A member 2)
- MTERF1 (mitochondrial transcription termination factor 1)
- ITPR1 (inositol 1,4,5-trisphosphate receptor type 1)
- CLEC11A (C-type lectin domain containing 11A)
- CDK17 (cyclin dependent kinase 17)
- ZNF335 (zinc finger protein 335)
- SCYL3 (SCY1 like pseudokinase 3)
- NBR1 (NBR1 autophagy cargo receptor)
- BLTP1 (bridge-like lipid transfer protein family member 1)
- HMGB3P1 (high mobility group box 3 pseudogene 1)
- GAB2 (GRB2 associated binding protein 2)
- PAX1 (paired box 1)
- IRAK3 (interleukin 1 receptor associated kinase 3)
- AAK1 (AP2 associated kinase 1)
- CENPT (centromere protein T)
- WDR1 (WD repeat domain 1)
- N4BP2L1 (NEDD4 binding protein 2 like 1)
- RXYLT1 (ribitol xylosyltransferase 1)
- LDLRAP1 (low density lipoprotein receptor adaptor protein 1)
- MXD4 (MAX dimerization protein 4)
- HOMER1 (homer scaffold protein 1)
- DPYD (dihydropyrimidine dehydrogenase)
- SRRT (serrate, RNA effector molecule)
- GLRX3 (glutaredoxin 3)
- DNAJC1 (DnaJ heat shock protein family (Hsp40) member C1)
- SLITRK5 (SLIT and NTRK like family member 5)
- CD164 (CD164 molecule)
- RABGGTB (Rab geranylgeranyltransferase subunit beta)
- DCUN1D4 (defective in cullin neddylation 1 domain containing 4)
- OVGP1 (oviductal glycoprotein 1)

Decreased expression (98):
ABCA11P, ACOT9, ACSL4, ADAM23, ADIPOR2, AGO3, ALPK1, ASXL2, BTNL3, CATSPERZ, CBFA2T3, CD151, CD38, CDKN1A, CHD8, CHST11, CHST5, CIDEC, CLPB, CNPY3, CTRL, DDIT3, DDX31, DGCR11, DRD5,
DVL1, ERCC3, FADS2, FBXW4, GALNS, GIT1, GJD2, GMCL1, GMEB1, GPATCH3, H2BC12L, HIRA, HMG20A, IFNA17, ILK, INO80D, IRF2BP1, ITFG1, KAT7, KRI1, LHFPL2, LIMD2, LOC100127972, LONRF3, MAN2B2,
MAPKBP1, MFSD12, MMACHC, MRGBP, MTREX, MXRA8, NDST2, NOD1, NOL6, NT5DC3, NUBP2, PADI1, PCNX4, PDSS2, PEX26, PPM1G, PPP1R14D, PRR14L, PSKH1, PTPN9, RELB, RGL1, RHPN1-AS1, RIC8A, SIRT6,
SLC25A22, SLC4A2, SP140L, SPRY1, ST3GAL5, STRA13, TAC3, TERT, TESK1, TFAP4, TRAPPC14, TRMU, TULP4, UBE2O, UNC93B1, VPS11, VPS39, WNT10B, ZC3H12A, ZFP36, ZKSCAN3, ZNF654, ZNF85
